BC-45-VY95_0.01uM
Homo sapiens, Harmonizome dataset NIBR DRUG-seq U2OS MoA Box Gene Expression Profiles

Dose=0.01uM, Hydroflumethiazide, Carbonic anhydrase inhibitor targeting CA5B (Novartis, 3647)

Link: https://pubchem.ncbi.nlm.nih.gov/compound/3647
Set type: drug perturbation
Association: gene-drug perturbation associations by differential expression of gene following drug perturbation
Measurement: gene expression by RNA-seq

Increased expression (40):
FAU, UQCRQ, COX5B, NAA38, RPL26, UQCR10, RPL41, TMSB10, GGT1, SKP1, RPLP2, CD63, MYL12B, SSR4, RPL28, RPL31, RPS10, UBC, RNF181, RSL24D1, NDUFA8, TMEM258, RBX1, RPS21, RPS23,
TPPP3, RPS17, UBA52, NDUFB11, C5orf46, TMEM256, TUBA1A, TUBA1B, ATP5F1A, MRPL51, NME1, POLR2G, SNRPD3, NDUFS5, NDUFB6

Decreased expression (16):
- NFKBIA (NFKB inhibitor alpha)
- VPS72 (vacuolar protein sorting 72 homolog)
- SPG21 (SPG21 abhydrolase domain containing, maspardin)
- ALDH9A1 (aldehyde dehydrogenase 9 family member A1)
- RXYLT1 (ribitol xylosyltransferase 1)
- LRRC37B (leucine rich repeat containing 37B)
- PRPF19 (pre-mRNA processing factor 19)
- RBPJ (recombination signal binding protein for immunoglobulin kappa J region)
- RPL11 (ribosomal protein L11)
- PHGDH (phosphoglycerate dehydrogenase)
- TNFRSF1A (TNF receptor superfamily member 1A)
- PPP2R1A (protein phosphatase 2 scaffold subunit Aalpha)
- PKM (pyruvate kinase M1/2)
- SF3B4 (splicing factor 3b subunit 4)
- KRT81 (keratin 81)
- ATP6V0C (ATPase H+ transporting V0 subunit c)
